Set: BRD-A23723433_Taxol_PC3_24.0_h_10.0_um
Species: Homo sapiens
Database: Harmonizome dataset LINCS L1000 CMAP Signatures of Differentially Expressed Genes for Small Molecules
Set type: small molecule perturbation
Association: gene-small molecule associations by differential expression of gene following small molecule perturbation
Measurement: gene expression by L1000 assay

Increased expression (29):
RUBCNL, H2AC6, C6orf62, CXCL3, H2BC21, SEMA6A, SAT1, CAV2, PFKFB3, KRT14, H2BC8, RGS1, H2BC12, NUCB2, CAV1, MT1M, SERPINA1, BCAT1, CX3CR1, HIC2, HLA-DQA1, PMAIP1, DDIT4, CXCL2, PTPRK,
TXNIP, 1060P11.3, KLF4, H2BC5

Decreased expression (45):
- ABCB6 (ATP binding cassette subfamily B member 6 (LAN blood group))
- AKR1B10 (aldo-keto reductase family 1 member B10)
- ANK3 (ankyrin 3)
- ASPH (aspartate beta-hydroxylase)
- AURKB (aurora kinase B)
- BLMH (bleomycin hydrolase)
- C1S (complement C1s)
- CCNF (cyclin F)
- CDK1 (cyclin dependent kinase 1)
- CHEK2 (checkpoint kinase 2)
- COL6A1 (collagen type VI alpha 1 chain)
- COL6A3 (collagen type VI alpha 3 chain)
- COPS7A (COP9 signalosome subunit 7A)
- DTL (denticleless E3 ubiquitin protein ligase adapter)
- ENO2 (enolase 2)
- ETV1 (ETS variant transcription factor 1)
- HMGA2 (high mobility group AT-hook 2)
- HOXC10 (homeobox C10)
- HOXC6 (homeobox C6)
- HSPA1A (heat shock protein family A (Hsp70) member 1A)
- IMPA2 (inositol monophosphatase 2)
- KDM5D (lysine demethylase 5D)
- MCM2 (minichromosome maintenance complex component 2)
- MCM5 (minichromosome maintenance complex component 5)
- MCM6 (minichromosome maintenance complex component 6)
- MCM7 (minichromosome maintenance complex component 7)
- MGP (matrix Gla protein)
- MLLT11 (MLLT11 transcription factor 7 cofactor)
- MSH6 (mutS homolog 6)
- MSL1 (MSL complex subunit 1)
- NREP (neuronal regeneration related protein)
- PCLAF (PCNA clamp associated factor)
- RFC2 (replication factor C subunit 2)
- RGS4 (regulator of G protein signaling 4)
- RNF128 (ring finger protein 128)
- RPS4Y1 (ribosomal protein S4 Y-linked 1)
- SVIL (supervillin)
- THBS2 (thrombospondin 2)
- TMEM45A (transmembrane protein 45A)
- TOMM70 (translocase of outer mitochondrial membrane 70)
- TOP2A (DNA topoisomerase II alpha)
- TOPBP1 (DNA topoisomerase II binding protein 1)
- UBE2A (ubiquitin conjugating enzyme E2 A)
- UBE2C (ubiquitin conjugating enzyme E2 C)
- ZWINT (ZW10 interacting kinetochore protein)
